Organism: Homo sapiens
Source: Enrichr library HDSigDB Human 2021
Set type: gene signatures collected for Huntington's disease research
Resource: https://www.hdinhd.org/

Genes (794):
BTN2A2, VSIG8, ITGA3, NEDD4, SLC7A1, CACNA1A, SDK1, OAF, PTCHD1, DAB2, CLEC18A, DUSP10, APOL2, ST8SIA2, SPP1, S100A6, ASB2, OLIG1, MYH15, TMEM231, PSG4, STARD8, CHST9, MICAL2, KIAA0040,
MEF2C, HMGA2, NT5DC3, GABBR1, SLC9A9, PI15, COL16A1, TNS2, LNX1, LOX, GDF5, FGFR2, OLFM1, TMTC2, WNT7B, RGS16, FRMD4A, ECM1, FGF5, FOXS1, LCT, DOCK4, PAQR8, NFASC, BMP5,
TUBA8, MMP15, C1R, SPOCK2, PLPP4, PTPRZ1, BACH2, LGI1, PDLIM3, SCUBE2, NTSR1, LRP2, ADAMTS9, PTGS2, HBEGF, GALNT15, CAMKV, LUZP2, SYTL2, FAM43A, CSPG5, KCNQ3, SCNN1B, HIVEP3, DNER,
SEPSECS, CITED1, GPX3, MARCHF4, CLMP, KCNA3, PAQR9, SLIT2, PDP1, SLX1B, TGFBI, STRA6, MT3, BEST3, THRB, MRAP2, DHH, SLCO1A2, SMOC1, TMEM47, MAMLD1, CNTNAP3C, GREM1, NABP1, CRYBG1,
DIPK1C, AP1S3, CEACAM5, FOS, CHST1, RYR3, CD34, FBLIM1, NPTXR, DENND2A, RRAD, ARRB1, HLA-DRB5, INPP5D, PLA2G7, EPB41L4B, P4HA2, TWF2, MT2A, OLFML3, TRAF1, SH3RF2, DLK1, TMTC1, CPLX2,
GPAT3, ZNF436, NTRK2, HMCN2, POSTN, POU2F3, RIN1, CDKN2A, KIAA1549L, F11R, PNP, PDE4B, RASSF8, ETNK2, TMEM200A, GFRA1, PLA2G4A, SCUBE1, PLS1, FBXO10, TPP1, DDN, ADCYAP1R1, CLDN1, PPP1R14C,
GPR88, ESPN, SBSPON, COBL, SCG3, ME3, NKD1, RTN1, FAM135B, A2M, CRISPLD1, SYT17, CBLN4, MYBPC1, FOSL2, PCED1B, NPS, PALM2AKAP2, POLQ, SLC47A2, GABRG3, POU3F1, FBXO32, GABRB2, HAP1,
KCNJ12, CD274, CDH20, MGLL, TSPAN7, LPAR6, QPCT, SYN2, ST6GAL1, TMEFF2, SERPINE2, ZNF469, FCGR2A, FOXP1, CEMIP2, XYLB, SYNM, WNK4, STXBP5L, NPC1L1, MYORG, SH2B3, DCDC2, MID1, TINCR,
KCNMB1, SEMA5B, PRICKLE1, DBX2, ADAMTS16, PRPH, PLCB2, PTGES, RAP1GAP2, NGFR, SYNJ2, PAK6, SFN, GRIA4, GBP3, PERP, FMN1, GAB3, ANGPTL1, GABBR2, ADRA1A, PMP2, LGR6, ADAMTS15, TPRG1,
SPARCL1, RASD2, OSBP2, MYCLP1, AHNAK2, DDIT4L, TIMP4, FOSL1, MFRP, CNTNAP3, DPP4, CXCL14, HOMER2, SLC35F2, NSG1, GRHL3, DGKD, TMCC3, PSG7, TNFAIP2, MCHR1, SERPINE1, LRRC15, ITGA2, HPCAL1,
LRRC3B, RAI14, HR, TIMP3, PKIB, CD86, NOCT, SYT6, DACH1, CCND1, MLLT11, ZNF385B, PAQR3, EPHA3, SCN1A, IL4R, GALNT17, ENOX1, MT1X, USP53, PAX8, RCAN2, DNAJC12, DCBLD2, NIBAN2,
NCAM1, CCDC80, TNS1, MAP3K5, CELF3, MREG, HLA-DRB3, PITPNM2, ENPP2, GAB1, RNF128, TGFB2, PLXDC2, CD38, BAG3, CLEC18C, MYO1B, PSG3, PCK1, HPRT1, WEE1, LDB2, PADI2, KCNJ16, EHBP1,
MCTP2, CNTN1, SP140, RHPN2, ACTR3B, RASEF, S100A10, FCRL6, HLA-DOA, MYL12A, ECE1, SAT1, ITK, GCH1, PDPN, ARAP3, PSG9, COL9A1, TIPE3, CBLN1, S100A4, FRMPD3, APLN, OGDHL, MET,
FHL2, KRT18, BTG1, ANK3, NT5E, KCNJ18, DACT2, SNCB, ENC1, MBP, RAB3B, CPXM2, EFEMP1, PAK3, FABP5P3, EMILIN2, NOS1, COL24A1, MALT1, BTN2A1, NMNAT2, ADAMTS18, ITPRID2, NR3C1, SLC6A20,
SNCAIP, LIN28A, PADI3, ADM, E2F8, ITGAV, ZNF185, TMEM229B, RASGRF1, SGCD, CCBE1, VASH2, PGBD5, LPL, COL11A1, TNFRSF11B, STEAP3, ZFPM2, DRP2, LYPD6B, P2RX7, PRKCD, B3GNT2, S100A3, RAD51D,
SLC8A1, TXLNB, NDRG1, JPH1, SMOC2, SEL1L3, CSPG4, S100A16, GPR50, CYB5R2, IGF2, HES2, AMIGO2, PRELID2, FERMT1, NOS1AP, GPRC5B, CD59, LEF1, EPAS1, HLA-DQB1, PDE2A, TNC, TMEM132E, VWA3B,
TOGARAM2, VSTM2L, ZBTB7C, IGFBP3, DSG2, PHLDA1, TENM2, SEMG1, LOXL4, ANK1, RPH3A, CTNNAL1, KCNK10, APOL1, ARHGAP19, TH, PITPNM3, PPARGC1A, STOX1, TIE1, LRP8, GRIK4, OMG, NKAIN4, PCDH9,
OGFRL1, RFFL, COL22A1, SLC2A1, RGMB, SPATA13, BACE2, CNTN6, RPE65, FABP7, LOXL1, SLC4A4, SLX1A, C1QL2, CYSLTR2, PDE8B, EFNA1, DAPL1, DUSP5, RPS6KA5, SLC7A5, ARHGAP20, ECSCR, AK4P3, APBA1,
RND2, SLC47A1, CNTNAP3B, KCNMA1, DPP10, LPIN1, SLC18A1, HLA-DQB2, ATP2B4, GJB2, AMBN, PCSK6, CCDC190, HK2, NIBAN1, KIFC3, PCDH19, PCDH10, LGI2, PLOD2, PRKCB, ARHGAP26, KRT80, MAPKAPK3, CMTM7,
IGFBP5, FABP5, APLNR, ATP13A4, SMTN, VEPH1, ALCAM, TYRO3, TAGLN2, TM4SF1, AK4, GRK3, KDR, GAP43, GPRC5A, VSIG10L, CLCF1, SNAI2, GBP1, SEZ6, PTPRT, NHSL2, SACK1G, GRM7, PTK2,
SMAGP, CCL2, ITGA5, HLA-DMA, SPNS2, HLA-DRB1, SELENOP, CORO2B, PCP4, ELOVL6, TGM2, PSG6, SLFN5, SYTL3, DLGAP1, HS6ST2, AKAP12, TMEM51, ARL4C, CD68, PLD5, RHPN2P1, SLC1A1, PLAU, HLA-DQA1,
NXPH3, EDN3, IQSEC2, BCHE, BASP1, PHKG1, IL11, MMP1, DUSP23, PRKCE, BZW2, RGS4, ADGRG6, CNR1, COL8A1, HLA-DRA, PSG1, FIBIN, TAGLN3, DNMT3B, MYL12B, MYCL, CSRP2, HS3ST1, CNTN2,
ADAMTS4, ASIC4, KCNF1, COL14A1, SH3PXD2A, SOX5, ANTXR2, DMD, KCNE4, LAMP5, FAM81A, NRP1, KIFAP3, B3GAT2, FGF1, HAS2, IGFBP7, VIPR1, GRIA2, TMT1A, ATP2B2, EGFLAM, RORB, ASXL3, IGSF11,
BTN2A3P, EDNRB, VCAM1, ADAMTSL1, CAPN6, TSPAN13, CDKN2B, SOX21-AS1, ANO1, LFNG, GALNT18, LSP1, ALOX5, HLA-DQA2, SDC1, GBP2, C1QTNF5, RPS6KA1, PLB1, CD74, NEB, PLCL1, SP140L, CHRNA9, INSYN2A,
ISLR2, LIF, PDGFB, TRIB1, HLA-DOB, CER1, LRRN4CL, CHI3L1, NRGN, FOXE1, NUPR1, CPA4, SERPINB8, AQP1, CEACAM7, ABR, TFPI, TRH, PAPLN, RIPOR2, ACSL4, CNIH3, CEACAM6, ABCB1, TRPM8,
MPC1, XYLT1, PHLDB2, GALNT6, PLAUR, CAMK2N1, PCDH8, OSBPL3, FNBP1, SERPING1, PDZD7, AFAP1L2, LMNA, CXCR4, ADRA1B, SLC31A2, TLR3, ELK3, GNAO1, CLEC18B, CYP1B1, KCNN2, PLEKHA6, TIAM1, PDE1C,
CRH, TCEAL9, VGF, MATN3, CEACAM1, RASGRP1, BBOX1, RNF112, GRIN2B, ABCB9, PLEKHG5, ECI2, CEBPB, GPR158, CLDN11, C1QL4, IFIT2, AHNAK, EGF, SLC1A4, COL5A2, SEMG2, CREB3L1, COL7A1, B4GALT5,
OLFML2B, SCG2, CHST2, CHRDL1, CLSTN2, STAT2, EPB41L2, ADGRL4, DACT1, GDNF, ITGB5, GBE1, HLA-DRB4, LRRTM4, COL1A2, PLEKHH2, MFAP3L, ISM2, DPF3, CRABP2, PIRT, CDH6, CTXND1, GABRQ, APCDD1,
MGST1, SMOX, KCNN4, VXN, KLF15, NECTIN1, TNFRSF25, CIITA, BIN1, PFKP, SOX3, PXN, IQSEC3, SNTB1, MELTF, SULF2, HNMT, FHDC1, HEY1, RGS5, ESYT3, SYNPO2L, SLC7A11, BUB1B-PAK6, C2CD2,
IRX3, PCDH1, SLC35E4, STC2, PDK1, S100A2, PDE3A, TOX2, PAPSS2, RAPGEF5, STC1, PSG8, RHOU, ANPEP, NR4A1, RNF152, ACTN2, PLPPR5, SRPX, PDGFRA, CFAP45, PTPRN, GEM, SPSB1, TRABD2B,
HOXB2, GRIK1, SOX21, ATP1B2, KIRREL3, SERPINA3, SEMA7A, PTHLH, MYO1E, HIF1A, CSMD2, PRDM1, GATA6, LHFPL3, CAMK4, DOCK5, SLCO1C1, MYO7A, VEGFC, CDKL1, COQ8A, SELENOI, BNC2, PLPPR4, NXPH1,
CLDN4, SOX13, VSNL1, HLA-DMB, TNFSF4, ATP10B, ANKRD1, DNAH11, RFTN2, MFAP5, OTX2, PCDHGC5, BCO1, ZDHHC13, TAFA5, GPNMB, GABRA4, HAS3, RGS8

Gene list: FOXP1 Regulated Genes In Human Neural Cells GSE62718
Study: GSE62718
